Gene list: A549 BMS-754807 100NM 24H
Species: Homo sapiens
Database: Enrichr library Sciplex Drug Perturbation Signatures 2025
Set type: genes differentially expressed after treatment with a drug or compound
Resource: https://jaspar.elixir.no/

Up-regulated or higher (498):
RPL37A FDPS PAFAH1B3 NDUFS1 KRT18 TOP2A FASN USP32 CPLX2 AKR1C1 ENO1 QRICH2 ELOF1 PABPC1 LCORL CNKSR3 RNF157 NAP1L1 KMT2B EPC1 C2CD5 ABL1 PSMD1 RPL13A PACSIN2
GAPDH TRIM44 NRCAM UNC93B1 HEXIM1 SEC61B LAMTOR4 PALS2 LAMB1 AHCY EP300 ARHGAP35 SP3 CD63 SEMA3A RBBP8 CXXC5 CDK19 STAG2 FTH1 ITGB1 ZNF281 PPP1R12A ADCY9 MARCKS
GOLPH3L SUGT1 SNRPA URI1 ANXA1 NUDT19 RPLP2 FGD4 UBE2G1 RPL15 ACTN1 CBX1 ACTN4 PATJ DPY19L1 UBQLN1 STK4 BTBD3 FRMD5 ULK2 RERE SNX24 BICC1 EIF2AK2 WNT7B
EXOSC1 ITM2B BMP2K NTN4 SCARA3 UVRAG RPL28 MTCL1 IGF2R PPM1H PKP4 S100A10 UGDH ACTG1 ATP6V1E2 POLK PTPRA DYRK1A PHF20 ACADVL VSIG10 RNF130 CDC42BPA POLD3 PRKAR2A
COG7 SLC35F3 COPA VPS35 IGSF11 SCD RAI14 PSMB5 ZNF324 CD151 NR2F2 IGF2BP3 THSD4 NUAK1 DBN1 SHLD2 TBC1D4 SRC PAPOLA KLHL5 CHORDC1 THOC2 SLC7A11 NOL9 CYBA
EEF2 VPS72 HMMR KANSL1 TNS3 MANBAL S100PBP FSTL3 PRAG1 HMGA1 DENND5B MPG FLNA ARL8A MRPS35 ERLIN1 ARHGAP18 SLC25A24 PRMT1 INF2 SERGEF HSP90AA1 YWHAB CCNF RPL6
GLI2 UBL4A MYO18A NFIB ARHGAP12 CGGBP1 ABTB3 RAB7A H2AZ2 ACBD3 CDCA5 LARS1 EIF4G1 PHACTR4 BMPR2 TMEM65 BLTP1 RESF1 NPM1 KNOP1 RHOA VTI1A GTF3C2 PPM1G ANKFY1
NIPBL CTSD MYO9A SLC35E1 RPL36 SLC19A1 CMIP SUMF1 DEK PRSS23 LIMCH1 EVA1C MVB12B RNASE12 DCLK2 AP2S1 CPEB4 FLOT1 TAF15 PTMS TOMM34 FBXO21 MYOF PRKCA KCTD1
ERBB3 MUSK GTSE1 IQGAP1 VPS45 RHOT1 MICU1 HMGB1 NABP2 NAP1L4 NRP2 AKAP12 ZBTB20 CAPN2 ITCH GCLM ECT2 BRD4 TK1 MTDH TNKS RGS20 RNF216 CSTF2 G3BP2
KIF20B KMT2C EGFR PBX3 BMPR1A CYFIP2 ERLEC1 CTSB NRIP1 RNF13 RAPGEF2 CREB3L2 LPIN1 SYNE2 MYO1B GNB1 AKR1C2 NBAS SMAD3 OCIAD1 DPP9 SPIDR BCR GSK3B TEAD1
RORA RABGAP1 KATNIP H4C3 MARCKSL1 JUP NCOA3 SETBP1 CYP24A1 WWTR1 NR2C2 AHNAK WWOX IGF2BP1 MAP3K14 MYDGF PCNA KANSL1L IDH1 WDR70 RTF1 SMAD2 IQSEC2 TMPO AGPS
SART1 DDX46 RPAP2 CHN1 HYCC2 RBM25 CPEB2 SGPP1 SACS MYO10 S100A4 LAMC1 ZMYND11 ST3GAL3 EXOC6B RPS2 PLEC HNRNPC HSP90AB1 RBBP7 JMJD1C PTBP3 KIF5B KRT8 DDX17
UBC SNRPD2 TUBB4B TET3 DSTN TMEM123 ALDH1A1 GLIS3 MAP7D1 SLC22A3 SRBD1 SYTL2 NOP56 NAPEPLD AASDH SERP1 WWP2 ACTR1A PAPPA CCND3 PSMC5 SRP72 KRT7 FRYL PDE8B
MVP SNX9 MRTFA LRPAP1 DOCK10 LASP1 PTPN14 ACOX1 ASPM ANXA8L1 WDR62 AHNAK2 UPF3A CAVIN1 MDFIC STAU1 MMAB ESYT1 SYNJ2BP USP22 RAB34 LPIN2 TGFBRAP1 KIF14 PCM1
PITRM1 BTBD7 ILF3 MCM4 POLA2 DNAJC5 EMC3 DHTKD1 HSPA8 ZNF217 PACS1 RB1CC1 SLC35F6 TXNRD1 BLMH BTRC COA1 HCFC1R1 STYXL1 RANGAP1 AKR1C3 SERPINE1 EXOC4 SRSF7 SPTBN1
DAG1 FLNB MYADM TPX2 IER5L KRT81 CAMSAP2 ZFHX3 GPS2 RNF213 USP9X KDM6A NUCKS1 NETO2 ABHD12 ATXN2 LYST NHS RPL27A PFN1 SIPA1L1 ALDH3A1 NSD1 SNAPC4 IGFBP4
LIMS1 H3-3B IGF1R BAZ1A ZBTB7A TFPI2 PDZD2 NRF1 GALNT10 RPLP1 TLN1 UBAP2L NCAPD2 PSMD11 CELSR1 URGCP HM13 POTEF LOC112694756 RPS6KA3 NONO ECE1 SSR4 CDK6 TMEM135
SVIL VGLL4 PLXNB2 CDC25B DMWD JAK1 FBXL20 CEP89 VEGFB LSM7 MAP1B SDC1 NUP93 TNFAIP8 WASHC5 SMIM44 CREB3L4 PAWR LITAF ATXN7L1 KDM5A EDN1 PTBP1 GLYR1 UBASH3B
KYAT1 ABCB9 TMEM120A ABCG2 SYNJ2 AURKB PRCC SMYD3 SMAD6 PITPNB KATNBL1 KPNB1 ZNFX1 OSGIN2 KHSRP NUP214 TSG101 RPS4X NIN RPS8 GNG12 NUP62CL HIVEP1 R3HDM2 NFAT5
DPP3 PMEPA1 RNMT MAML3 MYO9B CLIP1 MAP2K3 EEF1A1 DOCK1 DST HADHA PIK3R1 RLIM ZNF710 TOP2B MRPS23 ANAPC16 GDI2 OPA3 PDXK AP2B1 STXBP5 ATMIN

Down-regulated or lower (500):
AAK1, ABCC1, ABCC2, ABCC3, ABCC4, ABL2, ACACA, ACBD6, ACVR1B, ADAM10, ADAM9, ADGRA3, ADGRG6, AFAP1, AGR2, AK8, AKAP1, AKR1B10, AMBRA1, ANKIB1, ANKRD17, ANKRD44, ANTXR1, ANXA4, AOPEP,
APPL2, AQR, ARHGAP26, ARHGAP32, ARHGAP5, ARHGEF28, ARID1B, ARID4B, ARIH1, ARMH3, ASAP1, ASH1L, ASPH, ASPHD1, ATE1, ATF6, ATG7, ATL2, ATL3, ATP11A, ATP1A4, ATP2A2, ATP2B1, ATP5F1B, ATRAID,
ATRN, ATXN1, AVPI1, BAZ1B, BAZ2A, BCAS3, BCL9L, BIRC6, BNIP2, BRAF, BSG, BTAF1, CA12, CACNA1D, CACNA2D1, CALD1, CAMK2D, CAPZA1, CARMIL1, CATSPERB, CCDC138, CCDC91, CCT4, CD99L2, CDR2,
CELF1, CERS6, CFH, CHD1, CHLSN, CKAP4, CLASP1, CLIP2, CLMN, CLU, CMSS1, CNOT10, CNOT2, CNOT4, CNTN1, COL4A5, COL5A2, COMMD1, COQ10B, CORO2A, CP, CRIM1, CRK, CRLF3, CSNK2A2,
CTBP2, CTTNBP2NL, CUEDC1, CUX1, CYP20A1, CYRIB, CYSTM1, D2HGDH, DAPK1, DARS1, DCAF7, DCBLD2, DDX10, DENND1A, DENND5A, DGKH, DHDDS, DIAPH1, DICER1, DIP2B, DIP2C, DLG5, DLGAP3, DNAAF9, DNAJC16,
DNAJC2, DNAJC7, DNMT1, DOCK5, DOCK9, DSG2, DYNC1H1, ECI1, EFR3B, EHBP1, ELL2, ENAH, ENOSF1, EPAS1, EPB41, EPS8, ERBIN, ERC2, ERP44, ESYT2, ETNK1, EXT1, FAM107B, FAM13A, FAM168B,
FBXL5, FBXO11, FBXW11, FBXW4, FBXW7, FCGBP, FGB, FGD6, FHIT, FMNL2, FN1, FNBP1, FNBP4, FNDC3B, FOSL1, FRAS1, FRMD4A, FRS2, FTL, FUS, GABRB3, GAN, GARRE1, GFM1, GFPT1,
GIGYF2, GMDS, GOLGB1, GON4L, GPATCH8, GPBP1, GPCPD1, GPD2, GPRC5A, GPX2, GTF2IRD1, GULP1, HACD3, HADHB, HDAC8, HERC2, HERC4, HIP1, HIPK2, HNRNPF, HOMER2, HP1BP3, HSPA5, HSPB1, HUWE1,
IGSF1, IMMT, IRS2, ITGA2, KCNT2, KHDC4, KIF18B, KIFC3, KLF13, KLF5, KPNA1, KRTAP11-1, LARP4, LDHA, LIN28B, LMAN1, LMBR1, LOC102724023, LPGAT1, LPP, LRMDA, LRP6, LUC7L3, MAP3K21, MAP4,
MAP4K3, MAP7, MAPK10, MARCHF6, MARK3, MBD5, MBNL1, MBTPS2, MCU, MDM2, MED13, METAP2, METTL8, MFHAS1, MIA3, MKLN1, MPP3, MPRIP, MSH2, MSH3, MTA3, MTUS1, MUC5AC, MUC5B, MYH9,
MYO15B, MYO1D, MYO5C, MZF1, N4BP1, N4BP2L2, NBEAL1, NCOA2, NCOR1, NDUFA1, NEK9, NEO1, NF1, NFE2L2, NFIA, NFX1, NGLY1, NLK, NME1, NOP2, NOP58, NPLOC4, NR4A1, NRG1, NSMCE2,
NUMB, NUP98, OPHN1, OSBPL10, OSBPL9, PAFAH1B1, PCLO, PCMT1, PCNX4, PDE10A, PDE3A, PDE4B, PDE8A, PDIA4, PDLIM5, PDS5B, PER2, PHF14, PHKA2, PI4KA, PIAS1, PIGU, PLA2G4A, PLAUR, PLCB1,
PLCH1, PLEKHA5, PLOD1, PLPP1, PLS3, PLXNA2, PMS1, PNPT1, POC1B, POLR2A, PON2, PPA2, PPHLN1, PPIB, PPP1R12B, PPP2R5E, PPP3CA, PRKCE, PRKRA, PSME4, PTGES2, PTGR1, PTPN2, PTPRM, PUM2,
PUS7, R3HDM1, RAB1A, RAB3GAP2, RABEPK, RAP1B, RAPGEF1, RAPH1, RARRES1, RARS1, RASSF3, RBFOX2, RBL2, RBM39, RBM47, RBM6, REEP3, REST, RFX3, RFX7, RHPN2, RIN2, RIOK3, RLF, RNF111,
RNF145, RNF169, RNF43, RNGTT, RNPS1, ROCK2, RPH3AL, RPL19, RPL23A, RPL35, RPN1, RPS11, RPS16, RPS19, RPS5, RPS6KB1, RPTOR, RRAS2, RRBP1, SCAI, SCN8A, SEC24A, SECISBP2L, SELENOI, SELENOS,
SEMA4B, SEPTIN6, SEPTIN9, SERINC5, SESTD1, SETD3, SFXN5, SGCE, SH3PXD2A, SHANK2, SINHCAF, SIPA1L3, SKA2, SKP1, SLC12A2, SLC22A23, SLC23A1, SLC38A1, SLC39A11, SLC3A2, SLC41A2, SLC44A1, SLC7A5, SLCO3A1, SLMAP,
SMAP1, SMARCA1, SMARCC1, SMC1A, SMIM14, SMU1, SMURF2, SNX13, SOAT1, SPAG9, SPATS2, SPG7, SRGAP1, SSH2, ST6GAL2, STK24, STRN, STX8, SUGP2, SUPT16H, SUPV3L1, SYAP1, TAC4, TACC1, TACC2,
TADA2A, TANK, TAOK3, TASOR2, TBC1D16, TBC1D5, TBC1D8, TCF25, TGFBR3, THADA, THRB, THSD7A, TIGAR, TM7SF3, TM9SF4, TMBIM6, TMCO1, TMED9, TMEM131, TMEM156, TMOD3, TNFRSF10B, TNRC18, TNRC6B, TOP1,
TPM2, TRA2B, TRAM1, TRAP1, TRIM33, TRIM9, TRIO, TTC19, TTC23, TTC28, TUT4, UBA2, UBAC2, UBE2E2, UBE2O, UBE2R2, UBE3C, UBP1, UBR5, UNC13B, USP33, VAPA, VCL, VCP, VEZT,
VMP1, VPS13A, VPS53, VPS8, WDR12, WDR44, WDR73, XPO1, XPO6, XRN2, YTHDF3, YWHAG, ZBTB38, ZDHHC17, ZFAND3, ZMYM2, ZNF124, ZNF292, ZNF331, ZNF394, ZNF496, ZNF609, ZNF638, ZNF644, ZNRF3
